MGS53 Human skel muscle nemaline myopathy v ctl PMID 12677001
Homo sapiens, Enrichr library SysMyo Muscle Gene Sets

Study: PMID:12677001
Set type: genes differentially expressed in disease samples or models against controls
Resource: http://sys-myo.rhcloud.com/

Down-regulated or lower (110):
- ADCY9 (adenylate cyclase 9)
- AGO4 (argonaute RISC component 4)
- ALDH1L1 (aldehyde dehydrogenase 1 family member L1)
- ANXA7 (annexin A7)
- ART3 (ADP-ribosyltransferase 3 (inactive))
- ATP23 (ATP23 metallopeptidase and ATP synthase assembly factor homolog)
- ATP2A1 (ATPase sarcoplasmic/endoplasmic reticulum Ca2+ transporting 1)
- BAHCC1 (BAH domain and coiled-coil containing 1)
- BCL6 (BCL6 transcription repressor)
- BICRA (BRD4 interacting chromatin remodeling complex associated protein)
- CACTIN (cactin, spliceosome C complex subunit)
- CARM1 (coactivator associated arginine methyltransferase 1)
- CASTOR3P (CASTOR family member 3, pseudogene)
- CD55 (CD55 molecule (Cromer blood group))
- CLIC5 (CLIC family member 5)
- CSNK1G2 (casein kinase 1 gamma 2)
- CUEDC1 (CUE domain containing 1)
- CUL1 (cullin 1)
- DMAC2L (distal membrane arm assembly component 2 like)
- DPP9 (dipeptidyl peptidase 9)
- DUSP3 (dual specificity phosphatase 3)
- FBP2 (fructose-bisphosphatase 2)
- FBXO32 (F-box protein 32)
- FHL3 (four and a half LIM domains 3)
- GLUL (glutamate-ammonia ligase)
- HERC4 (HECT and RLD domain containing E3 ubiquitin protein ligase 4)
- IFRD2 (interferon related developmental regulator 2)
- IMPA2 (inositol monophosphatase 2)
- IPO7 (importin 7)
- KIAA1161NKAIN1
- KLHL21 (kelch like family member 21)
- LMOD1 (leiomodin 1)
- LPIN1 (lipin 1)
- LRIG1 (leucine rich repeats and immunoglobulin like domains 1)
- MAN2A2 (mannosidase alpha class 2A member 2)
- MAPK9 (mitogen-activated protein kinase 9)
- MARCHF6 (membrane associated ring-CH-type finger 6)
- MARF1 (meiosis regulator and mRNA stability factor 1)
- MAX (MYC associated transcriptional regulator X)
- MED13L (mediator complex subunit 13L)
- MITF (melanocyte inducing transcription factor)
- MN1 (MN1 proto-oncogene, transcriptional regulator)
- MTHFD1 (methylenetetrahydrofolate dehydrogenase, cyclohydrolase and formyltetrahydrofolate synthetase 1)
- NEDD4 (NEDD4 E3 ubiquitin protein ligase)
- NFATC2IP (nuclear factor of activated T cells 2 interacting protein)
- NFATC3 (nuclear factor of activated T cells 3)
- NFIC (nuclear factor I C)
- NPEPPS (aminopeptidase puromycin sensitive)
- NR2C2 (nuclear receptor subfamily 2 group C member 2)
- OAZ2 (ornithine decarboxylase antizyme 2)
- OPTN (optineurin)
- OTUD4 (OTU deubiquitinase 4)
- PAFAH1B1 (platelet activating factor acetylhydrolase 1b regulatory subunit 1)
- PANK4MPP7
- PFKFB1 (6-phosphofructo-2-kinase/fructose-2,6-biphosphatase 1)
- PFKM (phosphofructokinase, muscle)
- PGM1 (phosphoglucomutase 1)
- PGM2L1 (phosphoglucomutase 2 like 1)
- PHKA1 (phosphorylase kinase regulatory subunit alpha 1)
- PHKB (phosphorylase kinase regulatory subunit beta)
- PHYH (phytanoyl-CoA 2-hydroxylase)
- PLEKHA7 (pleckstrin homology domain containing A7)
- POLG (DNA polymerase gamma, catalytic subunit)
- PPARD (peroxisome proliferator activated receptor delta)
- PPP1R2 (protein phosphatase 1 regulatory inhibitor subunit 2)
- PPP6C (protein phosphatase 6 catalytic subunit)
- PTOV1 (PTOV1 extended AT-hook containing adaptor protein)
- RAC1 (Rac family small GTPase 1)
- RAD23A (RAD23 nucleotide excision repair protein A)
- RAF1 (Raf-1 proto-oncogene, serine/threonine kinase)
- RBL2 (RB transcriptional corepressor like 2)
- RBM33 (RNA binding motif protein 33)
- RERE (arginine-glutamic acid dipeptide repeats)
- RFTN1 (raftlin, lipid raft linker 1)
- RNF150 (ring finger protein 150)
- RNF157 (ring finger protein 157)
- RPS6KA3 (ribosomal protein S6 kinase A3)
- RPTOR (regulatory associated protein of MTOR complex 1)
- RXRA (retinoid X receptor alpha)
- SCAF11 (SR-related CTD associated factor 11)
- SCN1B (sodium voltage-gated channel beta subunit 1)
- SH3GLB1 (SH3 domain containing GRB2 like, endophilin B1)
- SIRT1 (sirtuin 1)
- SLC22A23 (solute carrier family 22 member 23)
- SLC43A1 (solute carrier family 43 member 1)
- SLC7A2 (solute carrier family 7 member 2)
- SMAD3 (SMAD family member 3)
- SPATA13 (spermatogenesis associated 13)
- STRIP2 (striatin interacting protein 2)
- SYNE2 (spectrin repeat containing nuclear envelope protein 2)
- TBC1D17 (TBC1 domain family member 17)
- TBC1D4 (TBC1 domain family member 4)
- TFEB (transcription factor EB)
- TMTC1 (transmembrane O-mannosyltransferase targeting cadherins 1)
- TSPAN8 (tetraspanin 8)
- TUBG1 (tubulin gamma 1)
- UBE2D1 (ubiquitin conjugating enzyme E2 D1)
- UBE2V2 (ubiquitin conjugating enzyme E2 V2)
- UBE4A (ubiquitination factor E4A)
- UCP3 (uncoupling protein 3)
- USP14 (ubiquitin specific peptidase 14)
- USP24 (ubiquitin specific peptidase 24)
- USP25 (ubiquitin specific peptidase 25)
- VEZF1 (vascular endothelial zinc finger 1)
- VPS53 (VPS53 subunit of GARP complex)
- VWF (von Willebrand factor)
- ZBTB18 (zinc finger and BTB domain containing 18)
- ZBTB7A (zinc finger and BTB domain containing 7A)
- ZXDC (ZXD family zinc finger C)
- ZZEF1 (zinc finger ZZ-type and EF-hand domain containing 1)
